# BRD-K15525241

Organism: Homo sapiens
Source: Harmonizome dataset LINCS L1000 CMAP Chemical Perturbation Consensus Signatures
Set type: small molecule perturbation
Association: gene-small molecule associations by differential expression of gene following small molecule perturbation
Measurement: gene expression by L1000 assay

Increased expression (11):
PGAM1, NFATC3, GDF5, KSR1, BID, FOXN3-AS2, GGTLC2, CLSTN2, HOXC6, GHRH, STMN4

Decreased expression (10):
- DCUN1D4 (defective in cullin neddylation 1 domain containing 4)
- IDE (insulin degrading enzyme)
- AHNAK2 (AHNAK nucleoprotein 2)
- TMEM187 (transmembrane protein 187)
- GOLT1B (golgi transport 1B)
- CHN1 (chimerin 1)
- MRPS16 (mitochondrial ribosomal protein S16)
- GAPDH (glyceraldehyde-3-phosphate dehydrogenase)
- NUP85 (nucleoporin 85)
- HMGCS1 (3-hydroxy-3-methylglutaryl-CoA synthase 1)
